Organism: Homo sapiens
Source: Enrichr library LINCS L1000 Chem Pert
Set type: genes differentially expressed after treatment with a drug or compound
Resource: https://clue.io/

Up-regulated or higher (31):
- HSPA6 (heat shock protein family A (Hsp70) member 6)
- CCL5 (C-C motif chemokine ligand 5)
- HACD3 (3-hydroxyacyl-CoA dehydratase 3)
- HSPA1A (heat shock protein family A (Hsp70) member 1A)
- KLF4 (KLF transcription factor 4)
- BAG3 (BAG cochaperone 3)
- STK39 (serine/threonine kinase 39)
- DNAJB1 (DnaJ heat shock protein family (Hsp40) member B1)
- IGKC (immunoglobulin kappa constant)
- FOLR1 (folate receptor alpha)
- EFEMP1 (EGF-like fibulin extracellular matrix protein 1)
- PDZD2 (PDZ domain containing 2)
- PDPN (podoplanin)
- HSP90AA1 (heat shock protein 90 alpha family class A member 1)
- SPON2 (spondin 2)
- HSPH1 (heat shock protein family H (Hsp110) member 1)
- IFI27 (interferon alpha inducible protein 27)
- LPL (lipoprotein lipase)
- EIF5A (eukaryotic translation initiation factor 5A)
- COL1A1 (collagen type I alpha 1 chain)
- HSPA8 (heat shock protein family A (Hsp70) member 8)
- STC2 (stanniocalcin 2)
- DNAJA1 (DnaJ heat shock protein family (Hsp40) member A1)
- HSP90AB1 (heat shock protein 90 alpha family class B member 1)
- FCER1G (Fc epsilon receptor Ig)
- JMJD6 (jumonji domain containing 6, arginine demethylase and lysine hydroxylase)
- SPON1 (spondin 1)
- IGKV4-1 (immunoglobulin kappa variable 4-1)
- HSPD1 (heat shock protein family D (Hsp60) member 1)
- IGL (immunoglobulin lambda locus)
- LAPTM4B (lysosomal protein transmembrane 4 beta)

Down-regulated or lower (13):
- APOLD1 (apolipoprotein L domain containing 1)
- CCN1 (cellular communication network factor 1)
- CPB1 (carboxypeptidase B1)
- CSGALNACT1 (chondroitin sulfate N-acetylgalactosaminyltransferase 1)
- GGH (gamma-glutamyl hydrolase)
- GPM6B (glycoprotein M6B)
- HES1 (hes family bHLH transcription factor 1)
- IGF2BP3 (insulin like growth factor 2 mRNA binding protein 3)
- MTSS1 (MTSS I-BAR domain containing 1)
- NTRK2 (neurotrophic receptor tyrosine kinase 2)
- PAN2 (poly(A) specific ribonuclease subunit PAN2)
- PCP4 (Purkinje cell protein 4)
- SPOCK1 (SPARC (osteonectin), cwcv and kazal like domains proteoglycan 1)

Set: LJP005 BT20 3H-geldanamycin-0.04
